Set: FUT8
Species: Homo sapiens
Database: Harmonizome dataset LINCS L1000 CMAP CRISPR Knockout Consensus Signatures
Description: fucosyltransferase 8 (alpha (1,6) fucosyltransferase). This gene encodes an enzyme belonging to the family of fucosyltransferases. The product of this gene catalyzes the transfer of fucose from GDP-fucose to N-linked type complex glycopeptides. This enzyme is distinct from other fucosyltransferases which catalyze alpha1-2, alpha1-3, and alpha1-4 fucose addition. The expression of this gene may contribute to the malignancy of cancer cells and to their invasive and metastatic capabilities. Alternative splicing results in multiple transcript variants. [provided by RefSeq, May 2011] (NCBI Entrez Gene Database, 2530)
Link: https://ncbi.nlm.nih.gov/gene/2530
Set type: gene perturbation
Association: gene-gene associations by differential expression of gene A following perturbation of gene B
Measurement: gene expression by L1000 assay

Increased expression (250):
PCNA, DACH1, HPRT1, PRPF4, S100A9, OLFM4, LYZ, GALNT6, S100A8, CEACAM6, RIN2, LCN2, ESR1, NUSAP1, VAMP8, RAD23B, CSTA, CDC42, TOB1, IL6ST, RESF1, NAT1, DCPH1, PLBD1, HMGB2,
PIP, FCN1, WFDC2, CFB, DUSP1, RGS10, UFM1, CTSB, VNN1, TYMS, S100A10, PYCARD, SDC2, CDS1, EIF5, TMEM230, SNRPB, PCLAF, LEF1, IL7R, H1-0, UTP14A, NFE2L2, DCK, H2AZ1,
FCER1G, CYP2B6, SLC2A3, POLE3, MMP9, GJA1, SERPINB1, CKS2, SOD2, RGCC, SPINT2, ACTG2, NREP, TNC, MYB, NMU, GRAMD1C, DSTN, SOX9, NCK1, S100A12, CD14, SERPINI1, PLK2, HLA-DQA1,
ACOT9, DMBT1, DAZAP2, FOXF1, CNN1, NLRP2, TCN1, HAT1, SRD5A1, ZBTB18, CLEC11A, KCTD12, HLA-F, EPHB2, THAP9-AS1, HCK, LTB, NRIP3, BIRC3, CPB1, REEP5, BTG1, RETN, AOC1, MGAM,
REG1A, TPM2, PLEK2, CITED2, CST3, SLC25A13, ACP5, ANXA3, TBX3, GCA, IFI30, TBC1D8, YWHAB, ASB13, PRSS21, RMND1, TRAM1, NAAA, C2CD5, ATG3, MPO, CDH17, ARFGAP3, DEFA6, ANXA2,
CYBB, PSD3, CEP43, ITGAE, SCNN1A, CXCL1, JPT1, TSPO, ETS1, LMNB1, ZNF652, OGFRL1, ACVR1B, PPP2R5A, MCM6, LGALS2, PGGHG, ANXA2P2, YIPF5, SLC31A2, OAT, CRK, PPID, PDIA3, HLA-C,
LTF, PRNP, SLC22A4, ARID4B, SLC44A4, CAMP, F2RL1, KIF20A, IFITM1, CDH1, HECA, MB, LPCAT3, CASP1, CXCL8, TASP1, CALML4, ARPC3, GALNT7, ETS2, ALOX5AP, MID1, DES, TACSTD2, RSRP1,
TOX3, SH3BGRL, TMED7, C5AR1, FKBP10, HIC2, EZR, EPCAM, ITGA5, MANSC1, PPP1CA, KANSL2, NPM3, ALAD, ALOX5, GPA33, OAZ1, THAP11, LSM5, TGM2, TNFSF10, MYLIP, PRSS16, SPINK4, LY75,
ARG1, REG1B, ATP2B1, BSPRY, AZIN1, HBEGF, ARPC5, LPAR6, ZWINT, HCP5, ENC1, CTSG, SKIC8, ADCY9, TAF11, ASH2L, RGS13, NEU1, TRMT5, C3AR1, GLIPR1, MAX, SHMT2, BCL2A1, GNAQ,
ITGA6, C3orf52, PLEKHF2, SHTN1, TYROBP, OBI1, BAG3, TUFT1, GALNT3, CCDC85B, COL4A5, CDC42EP4, ELANE, CTSS, MYCL, SLC5A1, SPTSSA, GLRB, MNDA, FERMT1, PANK2, APOBEC1, EGLN3, PTP4A2, AK4

Decreased expression (249):
GNAS, DHRS2, MAGEA3, IGFBP5, SPOCK1, APOD, CREB3L2, BGN, FASN, ALCAM, ADH1B, MAGEA12, CLIC3, BEX1, AQP1, CYP1B1, JAM2, CPE, LMO3, FABP4, TCTA, SRPX, PFN2, NPY1R, PKD1P1,
FAM30A, L1CAM, CADM1, SEC14L1, ASCL1, NRCAM, KRT7, LPIN1, MEN1, ABCA8, EIF1AY, FMO1, GOLGA8H, DST, PPP1R1A, ANXA10, LCP1, SPEN, CLIC5, CAMSAP2, AKR1C3, CXCL12, TGFBR3, RHOBTB3, ITM2A,
AKR1C1, MAPKAPK2, RFTN1, HUWE1, TSLIG3A, SDC1, ZBTB16, NFASC, KDM5D, COL15A1, RUNX3, EEF1A2, MFAP5, NCOR2, SLC39A14, ITIH5, SLC7A5, MEOX2, FMO2, BRD4, NOTCH1, MT1M, PCSK1N, TAC1, UCHL1,
DKK2, SGCE, MAMLD1, NID2, NFAT5, HMG20B, SUV39H1, TIMP3, PTGIS, BLTP2, USP11, TNS1, NPIPA1, TNFRSF17, UGDH, MAGED1, TGFB1, GPC3, NDN, SCRG1, LARP1, PNOC, SSH1, ZMYM2, CMAHP,
COL11A1, FAM3C, LMCD1, CALML5, PEG3, SNX10, TLN1, ORC1, CLIP3, ANGPT1, S100P, SOX11, ASS1, TUBB2B, NT5DC2, BBX, PPIF, SOX10, CIT, CALCA, DAPK1, GSK3B, RHBDF1, SF3A2, CEP15,
ECM2, MFAP2, NID1, ZBED2, THBS2, SLC12A1, PLPP1, STAU1, FEZ2, NEBL, OLFML3, SLC2A10, PNMA2, SMAD2, INAVA, LAMB1, AKR1C2, SLCO4A1, TIMP4, ZIC1, ANKRD11, TDO2, NKX2-2, MSMB, IFIT2,
PTP4A3, WNK1, HMGCS1, DHCR7, GOLGA8A, HNRNPL, LAT2, KL, TLR7, NUAK1, EFHD1, DNAJC6, MICAL2, SGCG, DNAJA3, EHBP1, SEPTIN10, FGF9, HMGN3, CD58, CAPRIN2, IPO13, G6PC3, ARHGAP29, HILPDA,
EGR2, ITGB4, NUCB1, ZSWIM8, EGFL6, DEPP1, TESC, SLC2A4RG, ME1, HACL2, LGALS1, AKT1, CYP26B1, ABAT, FOXJ3, MAGEA4, SLC4A2, CYB5R3, GLG1, IMPDH1, LSP1, UBA1, CACNA1A, UMOD, EPHX1,
PDZD2, TM9SF3, RBM34, IGFBP6, GPX3, ATP6V0E2, LRP1B, HOPX, HEXA, FIS1, ERGIC2, PRKD3, SERPINA3, DPYSL3, SERPINA5, PBX3, PCCB, LRPPRC, ISLR, PLA2G4C, MPZ, WDR26, DYNLL1, TSPYL5, MYH10,
TNFRSF1A, PDGFRB, PCOLCE2, NEAT1, SERPING1, FUT8, DCN, PODXL, MXRA5, OBSL1, SLAMF1, PLAGL1, IGFBP4, PTPRK, CALB1, KDELR1, KCNAB2, ATP6V1D, ZCCHC24, PCK1, OXTR, F3, SLIT1, UBR4
